Gene set: hnf1b_16297991_hek293_embryonic_gof_mouse_gpl96_gds1499
Species: Mus musculus (genes given as human orthologs)
Database: Harmonizome dataset GEO Signatures of Differentially Expressed Genes for Transcription Factor Perturbations
Study: GDS1499
Link: http://www.ncbi.nlm.nih.gov/geo/query/acc.cgi?acc=GDS1499
Set type: transcription factor perturbation
Association: gene-transcription factor associations by differential expression of gene following perturbation of transcription factor
Measurement: gene expression by microarray

Increased expression (109):
CELSR2, GAB1, SLC2A5, NLE1, ALDH1B1, CAT, ARID4B, MFN1, PTPN3, RABL6, ABCA4, COL4A3, SELENOF, ATP2C1, PSMA1, LPIN1, MUC2, DLK2, ANO3, OR1F1, SLC15A2, C1GALT1C1, SHPK, DLGAP2, PCDHB17P,
DKK3, CENPM, GRM5, CD28, LRRFIP1, SPATA2, ZFP37, APOC4, ERP44, HLA-DPA1, TKTL1, ABCA1, FLVCR2, CLDN18, FXYD7, CRISP1, R3HDM4, CHRNG, SERPIND1, CHRNA3, RPL26L1, FKSG49, ADD3, PCDH1, BPTF,
DCAF1, RAPGEF1, MGST3, MYL4, ERN2, RAB3GAP1, SPTLC2, MAPT, HOXA11, LDLRAD4, STX17, CNTLN, NF1, EPHB1, COPG2IT1, CYP19A1, SAA4, KCNAB3, SLC37A4, CA4, CCL19, MSRB2, UBAP2L, RAD1, BMP8B,
ACTR1A, A4GALT, APLP2, SPIN2B, USP9Y, ATF6B, RBM23, LMO7, PIK3C3, SPAM1, B3GALNT1, DDX3X, ARHGAP25, STOML1, ACTC1, IL33R, CA12, SYK, THBS1, CLCN1, MKRN3, MAPK8IP2, HS1BP3, TBPL1, FAM76A,
COQ7, FGB, SLC2A11, TBX6, LAMA1, PTPRD, TMEM115, MCFD2, UBL4A

Decreased expression (150):
RPS7, CERS2, ENPP2, SLC30A3, GPX1, SETD5, PDLIM5, HADHA, DSC2, SOX9, SLC25A5, ALPG, VEGFA, LSM14A, NR4A2, HNRNPM, NHERF2, PDCD2, NIF3L1, CLIC4, KCNG1, CDA, GAS6, LGR5, CTRB2,
CD93, SLC6A15, ANGPT4, CCNC, ITGAX, ANKRD1, C1orf50, IGHG1, XRCC5, HOXA5, ALMS1, PEX5, SYT17, NAA80, PRKAR1A, NRP1, MRPS31, BBC3, ENSA, GAS7, GFI1, WDHD1, CYLD, SPEN, GPD1,
COL7A1, TM4SF1, COL5A3, SMAD2, RAB31, GSR, NOTCH1, PPP1R7, DYRK1B, PRR14, ABCC9, GOLGA7, NDUFA2, MRPL9, HEXIM1, HIPK3, ZNF24, RPS6KB1, LOC100287275, IDE, ZNF184, RASSF1, SFN, NQO1, DUSP4,
RSRC2, RAB7A, TRAPPC3, INTS7, KDELR2, CFDP1, RAB17, LOC284244, RANGAP1, PTPRO, MARCKSL1, YY1, USP34, RHD, BLZF1, ITGB4, OSBPL3, XPA, UBE3A, CD99, CHRM3, GATD3, PNN, DYSF, CDYL,
FBXO21, PDE4DIP, CCT8L2, NFE2L2, HNRNPD, FKBP1A, AP3D1, MED7, RAP2A, MC2R, RTF1, PAK2, CEBPD, TMEM131L, ECHDC3, NRL, GOT1, CSF2RB, SKIC8, FICD, SUCLG2, NFATC1, HCG4, MKRN2, ZNF415,
GLRB, PCM1, PARD6A, B3GAT3, AQP9, PTPRF, CAMK2B, FABP7, IAPP, PTGER3, GNAS, SMARCC1, TTC39A, FYB1, VMA12, VCAN, MYD88, IL2, PPP2R5D, GRIK2, RNASEH1, PDLIM4, DAZAP2, TREX2, PHTF2
